# CPC010 MCF7 24H-stock1n-27488-10.0

Organism: Homo sapiens
Source: Enrichr library LINCS L1000 Chem Pert
Set type: genes differentially expressed after treatment with a drug or compound
Resource: https://clue.io/

Up-regulated or higher (74):
ABCA1, ABCA5, ADA, ALDOB, AMBN, AMT, AMZ2, ANKRD12, APBB2, ARFGEF2, ARHGAP25, ASB4, ATP6V1E1, ATXN10, B3GALT1, BAG4, BCAN, BLCAP, BLNK, BNC2, BTN3A3, C6orf62, CACFD1, CANT1, CAPRIN1,
CASP6, CCNF, CCR3, CD40, CD81, CDCA4, CDH15, CDHR1, CLDN7, CLN3, CSPG5, DDX18, DDX56, DR1, DYNLT1, EP300, ERGIC3, ERLIN1, FDFT1, FEZ2, GBE1, GNL3L, HCG4B, HESX1, INVS,
KANSL1L, KCND3, KRT12, KRTAP9-9, LOC389906, LOXL1, MBNL2, METTL4, MISP, NOC2L, NUCB1, OARD1, PMM2, PROS1, PTK2B, RAC2, RENBP, RNF34, RPAP1, SLC35F6, SMC1A, SYNGR3, TMEM258, USP14

Down-regulated or lower (75):
ABCF2 CLEC1B MTCL1 IGHM NUP133 SLC38A7 SOS2 B4GALT7 GNPAT GGCX PIN1 L1CAM NET1 COPZ1 FBXO11 CTDP1 DBP KLK13 NR2E3 AHCYL2 GJB3 ABR MAP4K5 TMEM230 PREPL
HLA-DRA MIIP CHD8 WBP1L ADM COLGALT2 NPRL3 ADD3 IGFALS ARSD ATP2B3 PHC1 ADGRG1 RAB31 ATOX1 ZNF79 DYNLL1 APMAP SMYD3 IL27RA KCNK5 DECR2 LONP2 PLSCR2 WIPF2
PTPN21 ALDOA ZNF783 ATP2C1 NRP1 YRDC PVR TBC1D1 ALDH9A1 ITPR1 TCFL5 AKAP13 SKIC2 PGAM1 COL4A3 INO80B ZNHIT6 ZNHIT2 PPP1R14B CYSLTR2 DKFZP434A062 CAPN9 NALF2 ATP2A3 CRK
